BRD-K51313569_palbociclib_HME1_24_h_0.37_um
Homo sapiens, Harmonizome dataset LINCS L1000 CMAP Signatures of Differentially Expressed Genes for Small Molecules

Set type: small molecule perturbation
Association: gene-small molecule associations by differential expression of gene following small molecule perturbation
Measurement: gene expression by L1000 assay

Increased expression (77):
- 1060P11.3
- ABAT (4-aminobutyrate aminotransferase)
- ABCC3 (ATP binding cassette subfamily C member 3)
- ACKR3 (atypical chemokine receptor 3)
- AKR1C1 (aldo-keto reductase family 1 member C1)
- AKR1C2 (aldo-keto reductase family 1 member C2)
- ALDH2 (aldehyde dehydrogenase 2 family member)
- AMACR (alpha-methylacyl-CoA racemase)
- AOX1 (aldehyde oxidase 1)
- ATP2B1 (ATPase plasma membrane Ca2+ transporting 1)
- C6orf62 (chromosome 6 open reading frame 62)
- CCL20 (C-C motif chemokine ligand 20)
- CCND1 (cyclin D1)
- CD46 (CD46 molecule)
- CEMIP (cell migration inducing hyaluronidase 1)
- CFB (complement factor B)
- CFI (complement factor I)
- CHST15 (carbohydrate sulfotransferase 15)
- COL1A1 (collagen type I alpha 1 chain)
- CTSS (cathepsin S)
- CYP4B1 (cytochrome P450 family 4 subfamily B member 1)
- DEFB1 (defensin beta 1)
- DHCR24 (24-dehydrocholesterol reductase)
- DKK3 (dickkopf Wnt signaling pathway inhibitor 3)
- DNAJB9 (DnaJ heat shock protein family (Hsp40) member B9)
- DSE (dermatan sulfate epimerase)
- EPHA3 (EPH receptor A3)
- FILIP1L (filamin A interacting protein 1 like)
- FLRT3 (fibronectin leucine rich transmembrane protein 3)
- FN1 (fibronectin 1)
- FOLR1 (folate receptor alpha)
- G0S2 (G0/G1 switch 2)
- GAS6 (growth arrest specific 6)
- GLRX (glutaredoxin)
- GPX2 (glutathione peroxidase 2)
- GSTM3 (glutathione S-transferase mu 3)
- HOXA10 (homeobox A10)
- IDS (iduronate 2-sulfatase)
- IFI27 (interferon alpha inducible protein 27)
- IFI30 (IFI30 lysosomal thiol reductase)
- IFITM1 (interferon induced transmembrane protein 1)
- IKZF1 (IKAROS family zinc finger 1)
- IL1B (interleukin 1 beta)
- ISG15 (ISG15 ubiquitin like modifier)
- ITGAV (integrin subunit alpha V)
- LAMA3 (laminin subunit alpha 3)
- LAMC2 (laminin subunit gamma 2)
- LCN2 (lipocalin 2)
- LEPROT (leptin receptor overlapping transcript)
- MARCO (macrophage receptor with collagenous structure)
- MTSS1 (MTSS I-BAR domain containing 1)
- MVP (major vault protein)
- NCF2 (neutrophil cytosolic factor 2)
- OPTN (optineurin)
- PAX8 (paired box 8)
- PDGFC (platelet derived growth factor C)
- PLBD1 (phospholipase B domain containing 1)
- PLCB1 (phospholipase C beta 1)
- PMEPA1 (prostate transmembrane protein, androgen induced 1)
- QPRT (quinolinate phosphoribosyltransferase)
- RNASET2 (ribonuclease T2)
- RND3 (Rho family GTPase 3)
- S100A11 (S100 calcium binding protein A11)
- SEMA3C (semaphorin 3C)
- SERPINE2 (serpin family E member 2)
- SLPI (secretory leukocyte peptidase inhibitor)
- TACSTD2 (tumor associated calcium signal transducer 2)
- TCFL5 (transcription factor like 5)
- TGFBI (transforming growth factor beta induced)
- TGM2 (transglutaminase 2)
- TNFRSF10B (TNF receptor superfamily member 10b)
- TPD52L1 (TPD52 like 1)
- VCAN (versican)
- WIPI1 (WD repeat domain, phosphoinositide interacting 1)
- WNT5A (Wnt family member 5A)
- ZBED2 (zinc finger BED-type containing 2)
- ZFP36L1 (ZFP36 like 1 zinc finger CCCH-type)

Decreased expression (133):
TMEM158, APOBEC3B, DBF4, CDCA3, KIF20A, MAD2L1, ARL6IP1, NCAPG2, CDCA8, PMP22, FANCI, BUB1, MYBL2, NCAPG, AURKB, YKT6, KIF18B, CD69, PCLAF, BIRC5, SPAG5, RFC3, CCNF, MALL, TMPO,
NSD2, CCNB2, SMC4, MYBL1, FBXO5, PBK, LMNB1, LBR, HMGB1, SPDL1, KIF4A, PDE4B, MELK, TPX2, RRM2, H2AZ2, CENPN, ASPM, RAD51AP1, TOP2A, NUSAP1, CKS2, USP13, PTTG1, RAD21,
PIMREG, DNAJC9, CENPU, LDHB, NCAPH, ESPL1, PLK1, GAL, E2F8, HJURP, NFIB, BTG3, HSD17B2, FABP7, KIF14, ASF1B, SMC2, FEN1, SPATS2L, RACGAP1, DLGAP5, CCNA2, IGL, CENPF, CDKN2C,
H2AX, GTSE1, OIP5, SMC1A, TMT1A, SHCBP1, STMN1, SPC25, AURKA, DEPDC1, CEP55, TMEM97, KIF11, DSCC1, H2AZ1, CKS1B, PRC1, CDC25B, TRMT5, ANP32E, CDKN3, NDC80, HNRNPM, UBE2S, TACC3,
KIF23, CBR3, PLAC8, CENPE, NEK2, HMGB2, ZWINT, KIF15, PSRC1, HMMR, TK1, NCAPD2, GINS2, TROAP, GINS1, RFC5, ITM2A, CCNB1, MKI67, UBE2C, LIG1, HPGD, EZH2, CENPA, CDK1,
KPNA2, BUB1B, DUSP2, NEIL3, FOXM1, SAP30, SFRP1, TTK
